Organism: Homo sapiens
Source: Enrichr library LINCS L1000 Chem Pert
Set type: genes differentially expressed after treatment with a drug or compound
Resource: https://clue.io/

Up-regulated or higher (73):
ABCC5, ADI1, AKR1C1, AKR1C2, ARHGEF3, ATP2A3, ATP9A, BID, BNIP3L, CAP2, CCN2, CCNG2, CDH3, CLIC5, COL1A1, COL3A1, CRYZ, DAZAP2, DDIT4, EFCAB14, EIF4B, ERBB2, FBN2, FOXO4, FTH1,
FXR1, GLUL, H2AC6, HBP1, HIVEP2, HMGCR, HMGCS1, HSPA1A, HSPE1, KLHL24, LOXL2, MKNK2, NBR1, OBSL1, PDCD4, PEG10, PIK3R3, PNRC1, PPBP, QPRT, RPL31, RPS27L, S100P, SARAF, SAT1,
SCAMP1, SCNN1A, SDCBP, SELENBP1, SERPINA5, SF3B1, SLC16A3, SLC2A10, SLPI, SNHG32, STC1, STOM, TAPBP, TGFBI, TNNT1, TSPAN1, TSPAN6, TXNIP, UBE2H, WIPI1, XIST, YPEL5, ZNF91

Down-regulated or lower (64):
TLCD3A, CTPS1, PRIM1, DTL, DEGS1, EZH2, FXYD6, ASF1B, NXT1, PDGFRA, MCM3, MELK, CDC25A, GNAI1, GART, SLC27A2, CDK2, PAFAH1B3, KDM5D, MCM2, FEN1, CCNE2, TSEN2, CXCL2, CHN1,
OAT, SMAD1, DSCC1, DHFR, EREG, LRRC17, SLC37A4, PDSS1, CDC6, IFI44L, PHLDA2, F12, FANCI, USP18, MYBL2, PNP, RBBP8, CENPU, TIAM1, MCM10, LOXL1, ETV1, RRS1, INPP4B, MCM6,
BRCA1, JAG1, RFC2, CDC45, RANBP1, GINS1, ENO1, MX1, FABP5, SLBP, GINS2, UBR7, CTNNAL1, RUFY3

Set: LJP006 MCF7 24H-geldanamycin-0.12
